BRD-K42918627_GSK-2126458_HT29_24_h_1.11_um
Homo sapiens, Harmonizome dataset LINCS L1000 CMAP Signatures of Differentially Expressed Genes for Small Molecules

Set type: small molecule perturbation
Association: gene-small molecule associations by differential expression of gene following small molecule perturbation
Measurement: gene expression by L1000 assay

Increased expression (141):
TRAPPC6A, NPDC1, DEPP1, ABCG1, ZNF277, EIF4B, RALGDS, SELENOP, KRT20, RPS4Y1, GSN, LETMD1, HNMT, SLC35D2, ORAI3, NUPR1, PDK4, LGALS3BP, EDN1, CYFIP2, SLC67A1, ICA1, MARCKSL1, SEL1L3, MAOA,
ALDH2, SCD5, SPINK1, DYNLRB1, GCC2, SPG11, ERBB3, STXBP1, COLEC12, TUBA1A, DUSP1, SAT1, GAB2, GULP1, EPS8, MAF, RARRES1, GOLGA8B, ERBB2, PLCB4, PBXIP1, TMC5, MVP, S100P, TPP1,
KLHL24, GLS, PROM1, PHF1, HLA-E, QARS, OPHN1, GATA2, CCNG2, CCDC92, 1060P11.3, GOLGA8H, CIRBP, LXN, ATP9A, BACE2, POLR1D, OFD1, P2RX4, UCP2, SYT17, LRP10, GNB5, SOX4, SPATA20,
FABP4, RPL31, KRT18, CD44, IDS, DAB2, PINK1, ENPP4, NIPSNAP1, DYNLT3, RSRP1, NMRK1, TCN1, FOXO4, AMIGO2, CDKN1C, HBP1, GOLGA8A, AKR1C3, CD55, HIGD2A, HSD17B11, SFXN3, ASAP2, RAP1GAP,
TFF3, HLA-F, PLPP2, ANXA4, IRS2, OPTN, COMT, CTSA, YPEL5, PYCARD, SLC2A10, ARL6IP5, DST, CCNG1, SNHG32, SULT1A1, IGBP1, QPCT, BNIP3L, TXNIP, TFF1, ANKRD36B, PIK3IP1, TRIM8, POLD4,
TNFSF10, DOCK9, MXI1, WDTC1, NOP53, ABCC3, OPN3, WIPI1, IFI27, MACF1, ADGRF5, PSMB8, CAMLG, MAP2K5, WDR45, MTMR11

Decreased expression (147):
- AK4 (adenylate kinase 4)
- AMMECR1 (AMMECR nuclear protein 1)
- ANP32E (acidic nuclear phosphoprotein 32 family member E)
- APOBEC3B (apolipoprotein B mRNA editing enzyme catalytic subunit 3B)
- ASPM (assembly factor for spindle microtubules)
- ATAD2 (ATPase family AAA domain containing 2)
- AURKA (aurora kinase A)
- BARD1 (BRCA1 associated RING domain 1)
- BIRC5 (baculoviral IAP repeat containing 5)
- C1QBP (complement C1q binding protein)
- CA2 (carbonic anhydrase 2)
- CADM1 (cell adhesion molecule 1)
- CALR (calreticulin)
- CCNA2 (cyclin A2)
- CCNB2 (cyclin B2)
- CCND2 (cyclin D2)
- CCNF (cyclin F)
- CDC20 (cell division cycle 20)
- CDC25A (cell division cycle 25A)
- CDC6 (cell division cycle 6)
- CDCA3 (cell division cycle associated 3)
- CDCA4 (cell division cycle associated 4)
- CDCA8 (cell division cycle associated 8)
- CDK1 (cyclin dependent kinase 1)
- CENPU (centromere protein U)
- CEP55 (centrosomal protein 55)
- CHEK2 (checkpoint kinase 2)
- CKS2 (CDC28 protein kinase regulatory subunit 2)
- COL4A6 (collagen type IV alpha 6 chain)
- CRK (CRK proto-oncogene, adaptor protein)
- CSE1L (chromosome segregation 1 like)
- CSTA (cystatin A)
- CTNNAL1 (catenin alpha like 1)
- DLGAP5 (DLG associated protein 5)
- DNAJC9 (DnaJ heat shock protein family (Hsp40) member C9)
- DONSON (DNA replication fork stabilization factor DONSON)
- DTL (denticleless E3 ubiquitin protein ligase adapter)
- EBP (EBP cholestenol delta-isomerase)
- EIF5A (eukaryotic translation initiation factor 5A)
- EREG (epiregulin)
- EZH2 (enhancer of zeste 2 polycomb repressive complex 2 subunit)
- FABP5 (fatty acid binding protein 5)
- FEN1 (flap structure-specific endonuclease 1)
- FGFBP1 (fibroblast growth factor binding protein 1)
- FJX1 (four-jointed box kinase 1)
- FOSL1 (FOS like 1, AP-1 transcription factor subunit)
- FOXM1 (forkhead box M1)
- FST (follistatin)
- GAL (galanin and GMAP prepropeptide)
- GINS1 (GINS complex subunit 1)
- GINS2 (GINS complex subunit 2)
- GTSE1 (G2 and S-phase expressed 1)
- H2AX (H2A.X variant histone)
- HAT1 (histone acetyltransferase 1)
- HIGD1A (HIG1 hypoxia inducible domain family member 1A)
- HMGCS1 (3-hydroxy-3-methylglutaryl-CoA synthase 1)
- HPRT1 (hypoxanthine phosphoribosyltransferase 1)
- HSPA14 (heat shock protein family A (Hsp70) member 14)
- IL1RN (interleukin 1 receptor antagonist)
- JPT1 (Jupiter microtubule associated homolog 1)
- KIF18B (kinesin family member 18B)
- KIF20A (kinesin family member 20A)
- KPNA2 (karyopherin subunit alpha 2)
- LBR (lamin B receptor)
- LIG1 (DNA ligase 1)
- LMNB1 (lamin B1)
- LMNB2 (lamin B2)
- MAD2L1 (mitotic arrest deficient 2 like 1)
- MCM10 (minichromosome maintenance 10 replication initiation factor)
- MCM2 (minichromosome maintenance complex component 2)
- MCM3 (minichromosome maintenance complex component 3)
- MCM4 (minichromosome maintenance complex component 4)
- MCM5 (minichromosome maintenance complex component 5)
- MCM6 (minichromosome maintenance complex component 6)
- MELK (maternal embryonic leucine zipper kinase)
- MKI67 (marker of proliferation Ki-67)
- MMP9 (matrix metallopeptidase 9)
- MYBL2 (MYB proto-oncogene like 2)
- NCAPH (non-SMC condensin I complex subunit H)
- NIBAN1 (niban apoptosis regulator 1)
- NME1 (NME/NM23 nucleoside diphosphate kinase 1)
- NUP98 (nucleoporin 98 and 96 precursor)
- NUSAP1 (nucleolar and spindle associated protein 1)
- ODC1 (ornithine decarboxylase 1)
- P3H2 (prolyl 3-hydroxylase 2)
- PAICS (phosphoribosylaminoimidazole carboxylase and phosphoribosylaminoimidazolesuccinocarboxamide synthase)
- PAX5 (paired box 5)
- PBK (PDZ binding kinase)
- PCDH9 (protocadherin 9)
- PCLAF (PCNA clamp associated factor)
- PCNA (proliferating cell nuclear antigen)
- PDSS1 (decaprenyl diphosphate synthase subunit 1)
- PHGDH (phosphoglycerate dehydrogenase)
- PKM (pyruvate kinase M1/2)
- PLK1 (polo like kinase 1)
- PNP (purine nucleoside phosphorylase)
- POLE2 (DNA polymerase epsilon 2, accessory subunit)
- POLR3K (RNA polymerase III subunit K)
- PPIF (peptidylprolyl isomerase F)
- PRC1 (protein regulator of cytokinesis 1)
- PRMT1 (protein arginine methyltransferase 1)
- PSAT1 (phosphoserine aminotransferase 1)
- RAD23B (RAD23 nucleotide excision repair protein B)
- RAD51 (RAD51 recombinase)
- RANBP1 (RAN binding protein 1)
- RDX (radixin)
- RFC2 (replication factor C subunit 2)
- RFC3 (replication factor C subunit 3)
- RRM1 (ribonucleotide reductase catalytic subunit M1)
- RRM2 (ribonucleotide reductase regulatory subunit M2)
- S100A8 (S100 calcium binding protein A8)
- S100A9 (S100 calcium binding protein A9)
- SCARB1 (scavenger receptor class B member 1)
- SERPINE2 (serpin family E member 2)
- SHCBP1 (SHC binding and spindle associated 1)
- SLC2A5 (solute carrier family 2 member 5)
- SLC43A3 (solute carrier family 43 member 3)
- SLC7A5 (solute carrier family 7 member 5)
- SMC2 (structural maintenance of chromosomes 2)
- SMC4 (structural maintenance of chromosomes 4)
- SPAG5 (sperm associated antigen 5)
- SPC25 (SPC25 component of NDC80 kinetochore complex)
- SRM (spermidine synthase)
- SRSF3 (serine and arginine rich splicing factor 3)
- SUV39H1 (SUV39H1 histone lysine methyltransferase)
- TCL1A (TCL1 family AKT coactivator A)
- TFRC (transferrin receptor)
- TIPIN (TIMELESS interacting protein)
- TK1 (thymidine kinase 1)
- TMEM97 (transmembrane protein 97)
- TMPO (thymopoietin)
- TMX2 (thioredoxin related transmembrane protein 2)
- TNC (tenascin C)
- TOP2A (DNA topoisomerase II alpha)
- TPX2 (TPX2 microtubule nucleation factor)
- TRA2B (transformer 2 beta homolog)
- TRIP13 (thyroid hormone receptor interactor 13)
- TTK (TTK protein kinase)
- TUBG1 (tubulin gamma 1)
- TYMS (thymidylate synthetase)
- UBE2C (ubiquitin conjugating enzyme E2 C)
- UBE2S (ubiquitin conjugating enzyme E2 S)
- VBP1 (VHL binding protein 1)
- VRK1 (VRK serine/threonine kinase 1)
- YKT6 (YKT6 vesicular SNARE protein)
- YWHAE (tyrosine 3-monooxygenase/tryptophan 5-monooxygenase activation protein epsilon)
- ZWINT (ZW10 interacting kinetochore protein)
